Organism: Homo sapiens
Source: ChEA3 benchmark signatures
Content: genes that go down after a single transcription factor is knocked out, knocked down or overexpressed (GEO study)

Genes (280):
ACKR3, ACSL1, ACTA2, ACTC1, ADGRG7, AFAP1L2, AKR1C3, ALDH1A2, ALPK2, AMH, ANGPTL2, ANTXR2, ANXA1, AP1S2, ARGLU1, ARHGAP21, ARHGAP44, ARHGDIB, ATF7IP2, BAALC, BAG3, BAMBI, BCLAF1, BMP5, BMP7,
BMPER, BNC2, BPNT2, BRK1, BRPF3, CA2, CACNG1, CALB2, CALM1, CAP2, CBLB, CBLN2, CCDC14, CCDC183, CCDC3, CD52, CD82, CDK6, CEMIP2, CEP95, CGNL1, CHIC2, CLDN15, CNKSR3, CNOT9,
COL1A1, COL22A1, COL5A2, COL9A2, COLEC11, COLGALT2, COMMD1, COX20, CREG1, CRELD2, CSRP2, CTSV, CYB5D1, CYCS, DACT3, DDX46, DENND5B, DGKI, DIO2, DIP2B, DNAH2, DNAJC15, DNAJC9, DNLZ, DOK4,
DYNLL1, E4F1, EDNRA, EFNB2, EFNB3, ELOVL4, EMILIN2, ENO3, EPHA4, EPM2AIP1, EXOSC8, FAM13B, FLRT2, FLRT3, FNBP4, FNDC5, FRAS1, FRMD6, FRZB, FZD4, GADD45G, GLRX, GLTP, GNG11, GNG2,
GUCY1A1, H19, HAND2, HAPLN1, HBE1, HEY1, HMGCS1, HOXB2, HOXB5, HSPH1, IGFBP3, IGFBP7, IGSF3, KIFAP3, LAMA1, LAMC1, LAMP5, LANCL2, LCP1, LEF1, LIMA1, LIME1, LIX1, LRP1B, LRRC32,
LRRN4, LTO1, LYPD6, LYPD6B, LYSMD2, MAGEB3, MAT2A, MCUB, MEF2C, MEIS1, MEIS2, METTL25, MIR503HG, MLLT11, MMP11, MOK, MPC1, MPC2, MPPED2, MSX1, MT1F, MT1G, MT2A, MYH10, MYH6,
MYL4, MYL7, MYLK3, NAALAD2, NAP1L3, NCOA5, NDFIP2, NELFCD, NELL2, NEO1, NHERF1, NIFK, NKTR, NKX3-1, NKX3-2, NMU, NPY, NR0B1, NRIP1, NRP1, NSUN2, NUAK1, ODAM, P2RY11, PAF1,
PALS2, PANX2, PAPOLA, PAQR8, PARM1, PBX3, PCDH7, PCED1B, PDGFRA, PELI1, PGA5, PHLDA1, PKP2, PLEKHA6, PLPPR5, POLE3, POPDC2, PPM1D, PPP1R13B, PPP1R3C, PRICKLE1, PRXL2A, PTN, PTPN13, RAB11FIP3,
RASGRP3, RBM15, RBM20, RBM45, RDH10, RESF1, RFTN1, RGL1, RGS2, RGS4, RGS5, RHOBTB3, RHOU, RPS23, RRP15, RRP36, RRS1, SAFB2, SC5D, SH3GLB1, SH3RF2, SIPA1L2, SIRAL2, SLC17A8, SLC25A13,
SLC30A3, SLC35F1, SLC40A1, SLC47A1, SMOC1, SMYD1, SNAPC4, SNCAIP, SNF8, SNORA61, SOX3, SPON1, SRF, SRI, SRPK1, SRRT, SRSF2, SRSF6, ST7, STAMBPL1, STC2, STK36, SVEP1, SYNCRIP, SYNPO2L,
SYT4, TENM4, TENT5A, TFAM, TGFBI, THOC1, TJP1, TMEM100, TMEM88, TNC, TNNT2, TOPBP1, TPM1, TRIM55, TUBB6, TXLNA, TXNDC9, TXNIP, UBE2J1, UNC13B, USP38, UTP14A, VCAN, VIM, WDR77,
WNT5A, ZDHHC6, ZMIZ1, ZMPSTE24, ZNF503

Experiment: EOMES OE HUMAN GSE43805 CREEDSID GENE 92 DOWN
